Genes Down-Regulated In Friedreich Ataxia iPSCs Expression Vs ES4CL2 Cell Line GSE22651
Homo sapiens, Enrichr library HDSigDB Human 2021

Study: GSE22651
Set type: gene signatures collected for Huntington's disease research
Resource: https://www.hdinhd.org/

Genes (1672):
CUL3, MRPS34, TFRC, HOXB6, SKIL, TCF7L2, SHLD2, THRAP3, NOMO2, ROR1, DCTN1, ZNF595, THUMPD3, SLC44A4, HSP90AB1, H4C1, SLTM, WDR74, OTUD4, ASPHD1, CCDC91, RSF1, MFHAS1, BMP2K, UTP23,
CHAF1A, RAB21, PCDHB2, YWHAE, CCDC150, ZIC3, PSMD10, KIAA1958, DLG3, NCOA2, TMED10, TXLNG, NUP35, NAMPT, RUMY4, NIP7, SLC30A3, BOP1, PGAP2, SUMO2, PLCL2, HMGXB4, PRDM14, IP6K1, ZNHIT3,
HSPA4, PPP1R13B, GLI1, ACP1, NXPH2, HLTF, DNAJC7, PLPP3, RRN3P2, CD24, QSOX1, ELK4, NEFH, RNF8, PLPP1, G3BP2, WDR35, SENP2, SERP1, RNF167, CYP51A1, RIOX1, DYNC1LI1, RBMX, SLITRK3,
GPATCH4, NUP50, RPS26P11, ICE1, PRKY, ACSM3, LILRA1, F11R, QTRT1, DPYSL4, ADAM10, RAB28, PSAT1, FABP3, DNAJC11, FAM53C, LRP8, RPSA, ALG5, LILRA6, AKAP7, FEZ1, NUDT10, PCDH7, CACNA2D3,
SMAD5, CENPU, NDUFB4, MRPS21, CDKAL1, DPPA5, AASS, URI1, ASNS, DCTD, SLITRK4, INPP5F, PLCH1, PCDH1, JDP2, TJP1, MSANTD3-TMEFF1, MIS18A, UNC5A, SMC3, LRRC45, AURKC, UBE2G1, CBL, ZFP36L2,
ZNF670, USP41P, PFKFB2, DHRS4L2, PRKX, SMAD2, RPL7A, MGA, TRIM37, LRCH4, PNPT1, PNO1, LPCAT1, ZIC5, CHAC1, CUTA, SRSF1, MYL9, MARS2, GRHL3, ST7, P2RX2, GPALPP1, USP22, EVI5L,
MIR22HG, MCRIP2, NAE1, SYAP1, DONSON, UTP14C, ASCC3, CAPN7, ACBD5, DENND2B, ACTRT3, BCL2L1, H4C5, USP18, HERPUD1, SLC25A11, TNNI3, EEF1G, PSMC1, CSNK2A3, CLDN14, SPTBN1, PRKDC, ATP2C1, PARN,
UQCRB, RBM12B, PDCD10, POLR2J3, RPIA, BCCIP, RASSF4, H4C6, SQLE, LHX4, CKAP2, SRRT, ATPAF1, TAF7, MAEA, CBS, SLC68A1, GDPD2, SPPL3, RREB1, ARL5A, TEX14, OGT, ANP32A, RMP64,
SMPDL3B, NFATC2IP, CTSV, YTHDC1, CENPQ, YBX1, CASP6, XIAP, YBX2, LNPK, UBA6, JPX, RIC8B, BABAM1, LRRC8D, KIF1B, PEDS1, RPL36A, GNPNAT1, RGMB, YTHDF3, CTTNBP2NL, PABPC1, HSPD1, OGFOD1,
MRRF, PTPN13, SEC11C, UBE4B, SCAMP1, P2RX5, RBM15, ARMC8, VOPP1, GTF2H2C_2, FOXO4, GNA13, ZNF728, BMP7, JAZF1, IZUMO2, CDC7, ABHD17B, PHF3, DCHS1, NLK, SBDS, SPATC1, ATMIN, USP6,
CD2AP, DNAJB6, FBXO7, BCOR, CRTAP, ABI2, DRAXIN, ZFAND6, DPAGT1, ZNF117, ISCA1, ZWILCH, MAMDC2, TIMM8A, PWWP3A, GSR, SNX5, ETNK1, PARG, SKA3, LYRM7, FKBP1C, SOX15, SNCB, TMED2,
INTS14, GSTM1, CHKA, PAIP1, BOLA2, DYNAP, QTRT2, ATP6V0B, TMEM156, WDR11, IL10, TAF5L, TEX15, CHAC2, TUBA1A, GCLC, HNRNPK, PTP4A2, FRAT1, GCSH, TMEM267, PAXBP1, GDI2, ILF3, DEPDC1B,
PSPC1, UBE2D3, DTD2, RAN, FBH1, MDK, GTPBP8, MTX2, DISP1, PCOLCE2, PRPS1L1, BTBD7, OMA1, FRAS1, U2AF2, ADI1, TAF9, XPOT, CPZ, TEAD3, CPLANE1, NOP58, STRIP1, ANKFY1, RBPJ,
MAML1, TBL1XR1, MX2, SALL3, AKAP1, MAP3K7, ACTR3B, H2AZ2, CCNL2, NAA30, NLGN3, MIMS1, PIGM, UTP20, COG5, CNN2, TSPAN33, TEX11, PARD6A, MRE11, TJP2, RUMY3, CCT7, QSOX2, NANP,
ZNF786, MPHOSPH6, DDX27, ZNRF2, RFC3, UBE2D1, RRN3, ONECUT2, KCNG3, RBM4, ZNF286A, MTF2, SEC14L5, LSM12, TNRC6A, MXRA7, LILRA3, RAB35, KCNJ14, HMBS, NAA50, BACH1, PLEKHA5, HEATR6, PTPRF,
HMGXB3, IGF1R, PSEN1, ALG13, ADAD2, VIRMA, UTP18, MCM3, NT5DC1, WDR45, ATP6V0E2, ANK3, ELF3, HRK, CCNE1, PPP2R5C, MX1, SP110, SLC35D3, DDX19A, HMGB1, CLSPN, FIRRE, SLITRK5, NARS1,
SPOPL, WDR41, LMAN1, MFN2, SLC12A8, STARD4, B3GNT2, TOMM5, VPS35L, ALPL, GNAS, NUDT11, MSMO1, USO1, UBE2H, SRSF10, GGCT, SEPTIN2, CYP2S1, MCFD2, SMG5, BEX2, GSTO2, TMEM38B, ANKRD27,
LRRC14, TAS2R38, GPKOW, PQBP1, TMTC3, AMD1, EPHX3, ACBD7, CHTF8, PWP2, ADRA2A, GRPR, ITSN1, CSNK2A1, SLC38A1, PROCA1, BMPR1A, ITPA, SDC2, CYTH3, ZWINT, RPS3A, ARHGAP39, ZZZ3, BLVRB,
GALK2, MPHOSPH10, SERF1B, CACYBP, USP9X, RNF149, DCAF6, MRPL16, KEAP1, RPL29, SLC39A3, DMAC2L, ANAPC7, NFYA, SNCAIP, MBOAT2, RNASET2, RFC1, USPL1, ASS1, DERL2, PTPN6, ORMDL1, MPV17L, INO80,
RANGRF, MRPL42, TRNT1, MAL2, CLK1, BMP4, ARHGAP9, RET, UCKL1, RFC2, FAHD2B, SMU1, RIOX2, CSNK1A1, COQ6, EIF4G2, VAT1L, NOM1, CYTH2, CXCL6, HNRNPA1, DCAF12L1, ESCO2, KCNQ2, IFNLR1,
ZNF551, ATP1A1, FABP5, TMEM114, RNPS1, GTF2A1, TOX3, SLCO3A1, JADE1, ZNF121, PABPC3, ARRDC3, PBK, FADS3, ESRP1, UGT8, SDR39U1, CARS1, METTL16, INTS13, ZNF90, KNSTRN, KLF10, H4C15, ARHGEF10L,
PCDHB3, TSTD2, GTF3C2, AXIN2, SHQ1, LARP1B, PSMC3IP, SLC12A9, ARRB2, CENPH, CEPT1, CHD6, CFDP1, BEX1, LRRN1, SMIM12, NSF, CXCL12, CTH, WIPF3, DHRS4L1, PRR3, NOP2, TMEM50A, MAFG,
SCGB3A2, PRMT1, FGF19, NFS1, GPBP1, ZNF679, DEDD2, THUMPD1, ZDHHC23, PPP2R2D, NCKAP1, ID1, KCNS3, PCK2, IQCB1, ZMYM2, MRPL3, GOLGB1, GART, ARID4B, RNF223, KLHDC2, TDP2, KY, CRCP,
KMT2A, CTSC, HNRNPCL4, MTMR10, CKAP5, RPL39L, COPRS, H4C13, ICE2, GDAP1, FAM111A, LSM6, TSC22D3, BSN, CD68, UBA2, DPP8, SH3YL1, CDKN2C, TP53, DSTN, ADM2, CACHD1, ST13, NDRG2,
UGP2, DICER1, KBTBD7, HNRNPH1, SPART, NVL, IKZF5, SMN1, DDX28, PPP1R15B, MRPL1, PCDHB15, IGSF1, BACH2, ATP6V1C1, SLC6A15, SELENOP, TNFSF14, ENSA, INTS7, RPL13A, NME2P1, FLVCR1, RELCH, RPS27A,
RPS26, FAM177A1, MAT2A, IRF2BPL, LIN52, CYCS, DPY19L3, ANKRD34B, RHBDD3, MAGED2, TRMT112, DHRS3, KMT5B, RPL7, ZNF296, HNRNPA0, PSMA3, ZNF880, TPK1, THBS2, SNX32, EIF3CL, ZNF718, GNPTAB, NME1-NME2,
ZNF99, LRRC8B, ALDH4A1, DOC2A, ZNF107, SBNO1, HNRNPA1L3, ATL1, DNAJC2, SYNCRIP, SEMA3B, PAPLN, RBM25, PLCB3, RHBDL3, HNRNPA1L2, NCBP1, CEND1, PMS2, SUMO1, SLC38A4, SPAG5, MLPH, LYPLA1, OTX2,
MARVELD3, BCKDHB, TOB2, DIAPH3, EPB41L2, GTF2H2C, LAYN, KIF14, ZFP3, TARS1, S100PBP, DAPP1, SORD, POLR2J2, FAF1, TSNAX, APOO, ZNF506, DCTN4, RUMY2, SLC3A2, PSMD13, STAG1, RABGGTB, MLLT10,
PLP1, GATAD2A, C8orf44-SGK3, FAM174A, ADGRG2, SEPHS1, ALDH1L2, GNE, MAPK1, CRK, PARS2, ATP2A2, TTC32, ULBP2, DIDO1, SREK1, HCCS, KATNBL1, MZT1, LENG1, VTI1B, SPDYE4, PTCH1, MAP2K6, SGTB,
USP6NL, TCAIM, MAPK3, EPCAM, ACAD8, CTBP1, LANCL2, EXOC2, PRP4K, STEEP1, GCN1, MRPS28, CCNDBP1, FKBP1A, RRP36, MED21, AKAP12, BICD1, CRIPTO3, SCRIB, SHCBP1, RPA1, MCRS1, CSDE1, HESX1,
CAPN1, TAFA4, PLEKHF2, RPGR, AKIRIN1, HES3, HACE1, H4C16, EIF5, LILRA4, ERBIN, TNNT2, H4C12, GOLT1B, PRPS2, SRP9, ABCE1, ZNF212, XPO7, RPS15, ANXA11, TFDP2, FAHD2A, LRRC1, WDR72,
ATP5PB, SLC7A3, PAICS, KIF1A, WDHD1, ZNF729, FKBP11, TBCE, ZNF732, ANKRD24, PCDHB5, CHML, PRRX2, GABBR1, CTNS, XPO4, RANBP2, RRM2, CUL1, MATR3, OSGEP, IGF2BP1, ATP1A2, SNORD32A, ARSB,
PPP2R3B, TFG, ORC5, EAPP, WAPL, DNAJC10, WSB2, CRIPTO, PDPR, PIM2, DDX39B, PDPN, ANP32CP, PCBP4, GLT8D1, KCNK4, LILRB5, SERPINF1, DBI, SNIP1, MAN2A1, DAZ1, MCM8, DHRS13, H4C3,
CYREN, PLEKHA2, TNNT1, NANOGP1, ADIPOQ, LRP11, FGF13, HCFC1, SLC25A3, SP4, PIAS2, PTPN2, CDC14C, CDK6, COPS2, NDUFB10, DCAF11, INIP, NRN1L, SEH1L, RUVBL1, KLHDC10, ZNF722, PATZ1, GPR176,
UBIAD1, DAZL, H2BC5, LITAF, PSMC5, RPL7L1, GABRG2, NMI, CHCHD7, MYO10, ARPP19, SLC2A3, SGCB, KAT2A, HYDIN, RPS20, TMEM167A, EPB41, THSD7A, MYCN, ZNF512B, CKMT1B, ZNF398, PSMG1, RIF1,
CTR9, SLC39A6, ATF1, PHF6, INPP4A, AKR1D1, ZFP42, SOX2, DPH6, SULT1A4, GOLM1, RALBP1, METTL6, UQCR11, VCF1, CCT3, TCEA1, FXYD2, JPT1, UBE2C, NEO1, TWF1, ZNF561, UPF2, FASTK,
ROCK1, TCP1, SLC7A2, EIF3C, ZNF716, NET1, MOB1A, ANAPC1, RNF187, ARMCX6, YIF1B, CHN2, DLK2, RERE, ZNF24, ZMYM5, SETSIP, DHRS4, TCAF2C, GSTM5, MNS1, RBM19, ZNF735, CAPRIN1, RPL13,
VHL, FGF12, MED8, R3HDM1, ETAA1, USP25, SCAF8, RNF34, COG8, TMX2, BOLA2B, RABEPK, ARFIP1, CD46, TOPBP1, UBE3B, ZNF486, RPL37AP8, MOCS2, CDC16, RBM26, CBX1, GTF2H2, SH3GL1, RTN3,
PIM1, ABCG1, GJB4, DLGAP1, INS, SNF8, MSL2, P2RY2, PMAIP1, ATP1B3, TIMP4, ZNF471, SFPQ, FAM199X, CAMK2G, GFM1, TATDN1, UTRN, GARS1, LRIF1, WAC, CLASRP, NDUFA10, RPL36AL, CXCL5,
DHX37, ABHD11, GTF2H3, ETS1, ZNF652, MMP24, LEFTY2, ZBTB3, DERPC, ZNF667, PARL, RILPL1, COMMD5, HSPA12A, ID4, ARMCX7P, SMARCA5, HMGN2, HNRNPCL1, CKMT1A, PEBP1, ZNHIT2, DEXI, DDX20, USP10,
NMT1, GSTCD, RABGAP1L, KANK2, TMEM47, PEDS1-UBE2V1, TRDMT1, DHX9, TSC1, KPNA2, POP4, HMGN3, DCX, TUBA1C, MAFF, FMNL3, TMED1, POLR2J, MREG, ZPR1, BRCA1, KIF1C, RIPK3, WDR33, CLDN3,
MPDU1, SCNN1G, EIF1AX, KISS1R, HEXD, PPTC7, MYNN, TMEM63B, TRIM61, UBE2W, CAVIN4, ARL4A, DDX6, UBE2L6, CTDSPL2, POLR2M, ECPAS, KCNK12, QRICH1, GPBP1L1, MRPL44, H2AC4, HK2, ZNF562, RPL37A,
SNRPN, EWSR1, ING3, ARHGAP42, OLFM2, APBB2, ECI1, MYBPC2, EIF3A, U2AF1, CDC14B, SPG21, FKBP4, RNF114, ERCC6L, TSPAN3, LBR, TALDO1, AP1G1, PHF23, SLC7A6, VAMP1, GNG10, ZNF142, RTP2,
SULT1A1, CNOT7, STOM, COX7B, SNORA62, ABCC5, WRNIP1, HAT1, DACT3, HACD4, USP44, CKS2, ALYREF, ERBB2, UNG, ING5, PELI2, BUB1B, TWSG1, RRAS2, RFXAP, SULT1A2, DHFR, SHMT2, DSC2,
HTR1D, PAK1IP1, SHANK2, UBR5, ARHGAP12, PRKAR1B, LAMB1, GPM6B, NAA25, ZNF266, POLR3F, ZFTA, BECN1, DNMT3B, WDR89, LGR4, SLC4A5, PAIP2, DGKH, RNF213, ADK, POLG2, DEGS1, ZFX, MED1,
SMN2, GAS1, SIGIRR, CPM, ADSS1, NOMO3, MAK16, DHDH, EFHC2, SLC22A2, ATP5MC1, CDC42SE2, CNOT1, SVOPL, G3BP1, METTL23, FLT3, JAKMIP2, TXNL1, KLF15, UBA3, GKAP1, UBXN8, ADH5, ZNF3,
NME2, CSF2RA, UBE3D, CACUL1, LILRA2, ARHGAP22, ST13P5, TMEM254, TSEN15, YWHAG, MAGI1, ZFAND2A, TSC22D1, INHBE, CCDC169-SOHLH2, PAH, SGK3, THOC3, APPL1, AUTS2, ZNF174, MCM7, OSBPL9, H4C14, ARL5B,
TOP1MT, SHMT1, MORF4L1, MRPL47, MANBAL, CRIM1, QKI, SPHK2, ALDH1A2, MAP4K5, ZNF644, HOOK3, PPP2R2B, MRPL19, ZC3H8, PSAP, SLC16A9, TRAPPC10, CES3, GTF2I, TXNRD1, NOVA1, FNBP1L, LRR1, ZNF217,
SNW1, TIMM10B, GID4, ACOX1, MARS1, PER3, PANK1, SEC24B, ZNF274, TRIR, HUWE1, NUP54, CPSF6, SLC7A1, DOCK11, GTSF1, ARHGAP21, HNRNPH2, WDR43, TBC1D4, NCOR2, PATE2, ATP6V1H, TPP2, PLAA,
PIK3CB, UQCC1, STRN, EIF4E, CDCA7, IRX2, RUMY1, RGMA, SDC1, MCL1, POLI, PDLIM5, ST13P4, DNAJC28, DCAF13, ZNF286B, H4C2, LILRB1, PLB1, UBE2K, MAT2B, WDR20, TMEFF1, RHOT1, DEPTOR,
CPNE1, SS18L1, TRMT5, HIF1A, PLCG1, PSMC4, KCNN2, H4C4, UVRAG, RPL23, KIZ, MEST, ETF1, BZW1, DAZ4, MIR17HG, RAD51, CXCL16, SET, PATJ, TFAP2C, RGS10, TMEM35A, UNC119B, CPAP,
DAZ2, CDAN1, SLC39A14, CD9, NLN, EPB41L4B, RANBP1, SLC16A12, PTPRZ1, LDHB, NOMO1, TERF1, SULT1A3, NASP, SNRPD2, PPM1B, TCAF2, TIMM8B, ZNF532, CDK2, DMKN, SF1, PCDHB12, TMEM150A, PGAM5,
RFX1, YAF2, FOS, AP1AR, KMT2C, RPN2, AQR, SETDB2, ACSL1, GLI2, TGS1, DIABLO, HPDL, ARRB1, SLAIN1, BCL10, ABHD12, PPAT, QSER1, ALDH6A1, MLKL, RPRML, FZD7, CASZ1, LAMA5,
CLIC4, EXOC3L1, MPST, PCDHA2, ABCA12, PPIA, LUC7L3, BCL11A, NXT2, SNORD34, FBXW11, AGPAT5, EPS15, GSTM2, MYRFL, SNURF, MDGA2, PSPH, MROH5, YARS1, MAGOHB, RAE1, RPLP1, LARP4, SAR1A,
SLC13A3, ZBTB24, WASHC4, BICRA, TRIM24, MDN1, ATP5MK, ZNF598, MAPKAP1, LRRC8E, ULBP3, TCERG1, TSC22D2, ACTA1, IPO5, YWHAZ, ABL1, TPGS2, CIT, POU5F1B, HNRNPCL2, ADAMTS4, TUBG1, KAT6B, AIRE,
DRC7, MED27, MRS2, H4C11, MRM2, KANSL1, GABPB2, KYAT3, FBXO11, SSR3, H4C9, CTBP2, TPD52L2, UTP14A, AJAP1, RPS19, CCDC43, CELF1, CUZD1, UBE2J2, GTPBP6, SYT11, CDO1, BCLAF1, SMG1,
DFFA, ANKRD10, SRSF3, CTSL, ZBTB44, CCDC25, SLF1, IL18, CCNC, ARHGAP11A, RABGEF1, AFF1, CABP7, NEBL, LPAR3, BORCS7, BLMH, ZCCHC8, STAG2, TRUB2, HERPUD2, MARCHF5, ZNF451, SOHLH2, PCDHB11,
PKLR, UNC13B, FBXO28, AGMAT, SLC35D4, SLC1A5, ERI1, DCAF12L2, SIK3, RPSA2, TMEM98, CD200, STK24, EAF1, ST8SIA5, CIRSR, PARPBP, LUZP1, TMPO, POLA1, MED9, MED22, PRIM2, ZBTB2, OGFOD3,
AGFG1, GOPC, DHFR2, TAP2, DUT, HSP90AB3P, CIAO2A, PIWIL2, NIPA2, AHR, FABP5P3, WTAP, MCCC2, PRPF38A, MTRF1L, ATF5, SON, FERMT1, ZNF711, H4C8, MCTS1, ADGRG5, PRMT5, RTEL1, NPTX1,
TRIM6, REPIN1, NAA16, ACO2, AGTPBP1, HUS1B, TPRKB, CCDC32, UBA5, DENND11, FRAT2, NAP1L3, SNRPC, HAUS2, FBRSL1, LILRB2, TACC2, ZNF490, PCDHA3, NOP56, SKIDA1, EMC2, LTBP1, SLC2A14, GCNT2,
PPP1R12A, HP1BP3, REEP3, ZC3HAV1, PPP2R3A, RAB24, SLC41A3, LYPD6, DNAJB14, TRUB1, MAX, SERF1A, GPR19, RNF38, PTRH2, CTNNB1, TSLIG3A, HDHD2, SIKE1, TTC27, GCDH, LYSMD4, FUT1, SERPINH1, GSDME,
TCERG1L, BRPF3, MRPL38, NUP62, ZNF208, CIDEA, RPS6, DBNDD1, CLUH, GATD1, CD83, SARS1, CFAP298, FGF2, POLR3B, SRSF11, DSCC1, EEF1B2, GPRC5C, HNRNPDL, ZNF91, COBL, RPL14, ENPP1, NUDT9,
CCDC18, SKP2, NIPBL, TAB2, MTHFD2, CMTM7, USP32, PRRT3, ZNF708, PDE7A, MID1IP1, GPHRB, FKTN, EIF1AY, FBXO21, HEYL, RESF1, TSACC, MRPL45, DYRK1A, POU5F1, GRHL1, RBM12, KIF21A, ACAA2,
BTBD1, PSRC1, PCNA, RAB39B, TELO2, GPHRA, ST6GAL1, ATF4, ITGA6, PATE1, BIRC8, PIGW, USP28, NSMF, DNAH5, MSTO1, EXOSC10, DAZ3, NANOG, HIP1, ULBP1, RNPC3, HNRNPM, DCAF1, NSD1,
ARFGEF3, NCBP2, ZNF726, NFX1, DMTF1, SLC6A9, SLC25A26, CPS1, PRKCI, TADA2A, NANOGP8, MATK, GEMIN5, YY1, ATP13A1, GPT2, FANCD2, TOE1, SORBS1, EPGN, H2AC8, KATNAL2, SPTLC1, MYH14, STMN1,
ANKRD33, CCT6A, PHF5A, FGFR2, HNRNPC, CUL4A, MYO1E, RIOK1, MAD2L1BP, INSYN1, RPS15A, PDE6D, DPP10, HSPBP1, SNAP23, ARID2, RPUSD4, DNAJC25, SMARCD2, CCN2, TRPM4, ALDH1B1, NMNAT3, SH2D1A, USP46,
TXNDC5, NGRN, DNAJC25-GNG10, SRP54, GNG12, MRPL30, PSMA1, PKNOX1, TFAP4, POLR3G, NCBP2L, ATP6V0A4, PHF1, ATG3, DMXL1, CA4, RBBP6, PUS7, FASTKD2, ZNF420, LIN7C, HDGFL3
